# imatinib homo sapiens gpl571 gds3518 chdir

Organism: Homo sapiens
Source: Enrichr library Drug Perturbations from GEO 2014
Set type: genes differentially expressed after treatment with a drug or compound
Resource: http://www.ncbi.nlm.nih.gov/geo/

Up-regulated or higher (379):
216342_X_AT 216380_X_AT 217256_X_AT 217379_AT 220377_AT ACTG1 ADA AIF1 AMD1 ANGPT1 ANXA1 APLP2 ARGLU1 ARHGEF6 ARL6IP1 ARL6IP5 ARMCX6 ATF4 ATP5F1E ATP5MG ATP5PO ATP6V0C ATP6V1G1 AZU1 B2M
BAG6 BE312027 BEX3 BMI1 BST2 BTF3 BTG1 BZW2 C11orf58 C1orf54 C4orf46 CALM2 CALR CAMLG CAPZA1 CASP6 CAT CCNB1IP1 CCNI CCNL1 CD37 CD44 CD52 CD53 CD74
CDK2AP1 CDKN1B CFD CIRBP CLEC2B CMPK1 CMTM6 COX7A2L COX7C CREG1 CSDE1 CTSG CTSW CXCL8 CXCR4 DAZAP2 DDIT3 DDX3X DDX3Y DDX5 DENND5A DIMT1 EEF1B2 EEF1D EEF1G
EEF2 EGR1 EIF1 EIF3E EIF3F EIF3H EIF3K EIF3M EIF4A1 EIF4A2 EIF4B EIF4G2 ELANE ELK3 ERP29 ESD EVI2B FAM30A FAU FLI1 FNBP1 FTH1P5 FTL FXR1 FXYD5
GABARAP GCH1 GLIPR1 GLRX GLUL GLYR1 GMFG GNAQ GNG5 GOLGA8A GOLGA8H GPX1 H1-0 H1-10 H3-3B H3P6 H4C3 HADHA HBA2 HERPUD1 HINT1 HLA-A HLA-B HLA-C HLA-DMA
HLA-DPA1 HLA-DPB1 HLA-DQA2 HLA-DRB4 HLA-E HLA-F HLA-G HLA-J HMGN1 HNRNPA1 HNRNPK HOPX HOXA10 HSD17B11 HSPA1A HSPA5 ICAM3 ID2 IDS IER2 IL1B ISCU ITM2B JARID2 JTB
JUND KIT KLF10 KLF6 KLHDC2 LAPTM4A LAPTM4B LAPTM5 LAT2 LDHB LEPROT LGALS8 LOC100129361 LRRFIP1 LSM14A LTA4H LYZ MACF1 MACROH2A1 MAFF MARCHF7 MAT2B MATR3 MAX MBNL1
MKNK2 MORF4 MORF4L1 MPO MS4A3 MSL1 MYB MYC MYCN MYL12B MYL6 NACA NAP1L1 NBPF10 NCOA4 NDRG1 NFKBIA NOP53 NREP NRIP1 NSA2 NUCB2 OGT OSBPL8 PABPC1
PABPC3 PBXIP1 PCBP2 PDCD4 PDZD8 PECAM1 PFDN5 PI4KAP1 PLAC8 PNRC1 PNRC2 POLR1D PRKACB PRKCB PROM1 PRPF40A PSIP1 PSMB10 PSME1 PSMG2 PTGER4 PTPRC PTPRO QKI RAB32
RACK1 RANBP9 RAP1B RAPGEF2 RBM25 RBM3 RBM39 RHOA RHOG RIOK3 RLIM RPL10A RPL11 RPL12 RPL13 RPL13A RPL13AP5 RPL14 RPL15 RPL17 RPL18 RPL18AP3 RPL19 RPL21 RPL22
RPL23A RPL24 RPL26 RPL27 RPL28 RPL29 RPL3 RPL30 RPL31 RPL32 RPL35A RPL36 RPL36A RPL37 RPL37A RPL38 RPL39 RPL4 RPL5 RPL7 RPLP0 RPLP0P6 RPLP1 RPLP2 RPS10
RPS11 RPS12 RPS13 RPS15 RPS17 RPS19 RPS2 RPS20 RPS21 RPS23 RPS24 RPS26 RPS27 RPS27A RPS29 RPS3 RPS3A RPS4X RPS4Y1 RPS5 RPS6 RPS7 RPS9 RSL1D1 RSL24D1
RSRC2 RSRP1 RTN3 RTN4 SARAF SAT1 SATB1 SCP2 SELL SEPTIN6 SERP1 SERPINB1 SERTAD2 SET SF3B1 SKP1 SLC25A6 SLC35E2B SLC38A2 SMARCE1 SNAP23 SNHG32 SNX3 SORL1 SOX4
SPCS1 SPINK2 SPSB3 SPTBN1 SRGN SRP14 SRSF5 SRSF6 SSR1 ST13 STAT3 STK26 STX16 SUMO1 SUMO2 TAF1D TARP TBCA TENT5A TGOLN2 TKT TMED10 TMED2 TMEM59 TMSB4XP8
TMT1A TNFAIP8 TPSAB1 TPSB2 TSC22D1 TSC22D3 TSPYL1 TTC3 TUBA1A TXNIP UBA52 UBB UBC UBE2D3 UBE2E3 UFC1 UQCRB UXT VAPA VIM VPS51 WAC WIPF1 WSB1 XBP1
YPEL5 ZC3H11A ZFP36L2 ZMIZ1

Down-regulated or lower (432):
ELAVL1, PCLAF, USP14, CORO1A, FUS, SOD2, MZT2B, NDUFS6, EPX, IFITM2, FEN1, SNRPA, PEBP1, LTF, S100A6, DNMT1, EIF2S1, TTC27, PPIA, KPNB1, FIBP, RRM1, PSMA7, COX7B, HNRNPA3,
TUFM, TUBB4B, GARS1, CHD1L, SDHAP1, MSN, HUWE1, PDLIM1, TSPO, ATP5F1C, MCM4, PPIF, RNASE2, TRAP1, RPL8, RPN2, PA2G4, MAT2A, SRSF3, PSMB4, ESYT1, GRB10, YWHAB, SPCS2P4, UBE2N,
HMGB2, TUBB3, FKBP1A, ALDOA, SUB1, HMGB1, SNU13, PSMA6, YARS1, GINS1, UBL5, LCP1, EIF3B, RPL10, SRM, FH, LDHA, TTLL12, NT5DC2, GAPDH, RBMX, RPL34, PSMD4, S100A9, YY1,
PGK1, S100A12, CENPU, DDOST, SRSF1, SUMO3, PPP1CC, WDR1, TMED9, NDUFB4, RPS17, ADSL, COQ9, FCER1A, PRDX1, MIF, CCT5, SERBP1, SLC39A14, DEFA1B, RAC1, SIVA1, SEH1L, TRMT5, COX7A2,
LANCL1, DUT, SRSF7, ATP5MF, CCT2, PSMB6, ALDH18A1, SLC25A3, AKR1C1, HNRNPDL, ERH, DHRS9, ZWINT, UQCRC2, ATP5F1B, MORF4L2, PIM1, CDK1, RPS16, UBA1, ARPC4, YWHAE, AKR1B1, NCF4, PPIB,
CDK4, MCM7, SSR2, ANAPC5, SLIRP, NDUFA1, USP1, CALM1, PFAS, AP2S1, UQCR10, TUBA1B, PTP4A2, DDX39A, HNRNPA2B1, CCT3, NOP56, PSMC2, COX6A1, ATP5MC1, TXNL4A, TCP1, CHERP, DRG1, EEF1A1,
HADH, NDUFC2, DHX15, SNRPC, SUPT16H, EIF3L, SEPTIN2, ARF1, EIF5A, CASP3, RAN, TIMM8B, CTNNBL1, MCM2, SNRPB, COX5B, PKD1P1, DYNLL1, ARL2, TMEM97, ENO1, CAP1, XRCC6, PTBP1, MRPL23,
C1QBP, RPA1, MCM3, HSP90AB1, U2AF1, IGLL1, HSPD1, PUS7, HMGN2, PPA2, TXN, GUSB, PAICS, APOC1, HSP90AA1, NDUFS3, FLOT1, FKBP3, OAZ1, SYNCRIP, NME1, EIF4A3, PITPNB, UQCRC1, YWHAQ,
CHCHD2, MZT2A, KPNA2, H2AZ1, P4HB, MAGED1, NASP, KATNB1, W26593, RUVBL2, POLR2E, PSMB5, H2AZ2, NOP10, CYC1, ATP5F1A, GOT2, PSMA5, ATP5ME, TST, HNRNPAB, LSM5, GNAS, RNASE3, TPI1,
PFDN6, NDUFV1, PRMT1, S100A8, MYDGF, TARDBP, GSPT1, HSPE1, HNRNPC, RPS28, BIRC5, HBB, SRSF2, SNRPG, SNRPD3, HDAC1, SAE1, RANBP1, HBD, ITGA2B, S100A4, PGAM1, ACTR3, EEF1A1P9, NUP43,
SLC7A1, GMNN, TOMM6, IDH2, PSMD14, RBBP7, PCMT1, SAMM50, HNRNPM, MYH10, PRDX3, HNRNPU, PSMC5, RPS18, NUTF2, SNRPF, ENSA, IARS1, NDUFB11, RPL23, ILF2, NDUFA13, STARD7, QDPR, TMSB10,
TRA2B, NPM1, H1-2, WDR12, MCM5, SRSF4, MCCC2, PTGES3, RPL7A, TPGS2, TIMM13, FHL1, NUCLEOLIN, PFKP, MDH2, PPA1, DKC1, G3BP1, IFITM1, ACOT7, LAMP1, ALDH1A1, RTCB, GMPS, DTL,
NOLC1, HDC, DNAJC9, XRCC5, UROD, ECHS1, KARS1, HSPH1, POLR2L, MRPL20, MCM6, TMA7, PPBP, HDGF, ACAT1, NUDC, H2BC12, PPP1CA, ATP5PB, PARP1, CSE1L, MRPS35, ARPC5L, ARPC2, LSM7,
UGP2, LMO2, GSTP1, TP53, ACAA2, AHCY, AHSA1, EIF2AK1, NDUFAB1, SNRNP25, PTTG1IP, YBX1, PRPF19, EIF3CL, ODC1, PARL, PSMA1, REXO2, ATIC, AURKAIP1, MRPL12, MLEC, RPS14, XIST, ATP5MC3,
CFL1, COX8A, PRG3, RAB11A, RPA3, NDUFV2, PSMB2, LRRC59, PRDX6, POLR2I, UQCRQ, ACTB, TMEM258, RNF187, CCND3, PCCB, PLP2, PTMA, EIF3J, PNP, ADH5, PDIA6, HSPA8, SHLD2, TXN2,
CCT7, TUBB6, SHMT2, JPT2, TXNDC5, PTTG1, SRRT, COX6C, PARK7, CLIC1, MIR1244-2, RAD23B, TUBB, PRDX2, RPSA, AKR1A1, DCTPP1, DDX39B, COPS3, CLTC, RRM2, EIF3D, PPP1R14B, STOML2, MRPL3,
EMP3, SEC31B, FBXO11, FABP5, SEC61G, UQCRFS1, DAD1, PPM1G, HNRNPD, PRDX4, TYMS, H2BC12L, DDX1, TFRC, PRG2, MRPS7, NHP2, CCT8, CS, SERF2, SRI, UNG, TFDP1, GLRX5, NDUFB8,
RPL27A, DENND10, RFC4, FKBP11, MRPL15, NOMO3, GTF3A

Study: GDS3518
